NSC-119889
Homo sapiens, Enrichr library LINCS L1000 Chem Pert Consensus Sigs

Set type: genes differentially expressed after treatment with a drug or compound
Resource: https://maayanlab.cloud/sigcom-lincs/#/Download

Up-regulated or higher (246):
SYNM, P2RX5, LTBP2, GATA3, NDUFB2, TP63, ISG15, NDUFB1, THBS1, MMP9, IKBKE, POSTN, FBLN1, KRT6A, OASL, NTRK2, ECM1, LAGE3, PRKCQ, KRT5, SSR3, CLEC2B, IFI6, PHLDA1, COL10A1,
SULF1, POU2AF1, FAP, ACOX2, RBM34, INPP4B, COPS7A, CLCA2, MICALL1, CLCA4, GUK1, BGN, PIK3CA, PIP, IFITM1, RRAGD, SRPX2, EYA1, EDEM1, ARHGDIB, COL5A2, IFI27, FN1, MFAP2, TPBG,
GSTM3, MSRB2, S100A8, THBS2, SPRR1B, TNFSF10, CRELD2, UQCR11, ISG20, OAS1, AZGP1, IL7R, CTSK, PLEK2, CA12, KRR1, EFHD1, SCNN1A, WT1, ELN, GPRC5A, IFI44, HOXC10, PRAME, NDUFB7,
GBP1, JCHAIN, GALNT11, TLR4, IL13RA2, SERPINB5, MEIS2, LBH, LRRC15, CD48, OAS3, DNASE1L1, CNOT4, ACTA2, NUTF2, CRK, GNAS, CD52, RHCG, SNAI2, JMJD6, SMYD3, IGFBP2, PALLD, ACP5,
GUCY1A1, LY6E, PTHLH, ENC1, LEF1, POMZP3, LAMP5, LYPLA1, TGFB1I1, RSAD2, PARP12, SERPINF1, IL1RN, CRABP2, HERC5, TMEM204, TCF4, MX1, MOXD1, ITGAV, AQP3, ELK3, SPARC, MXRA7, FDX1,
TNNT1, PTGS2, RELB, COMP, KRT19, EHF, MAL, IFITM3, OAS2, LGALS3BP, CTSZ, ASPN, IL1A, ATOX1, SPRR3, S100A2, KCNJ15, GGH, SERPINA3, TCL1A, MB, TIMP3, PLEKHA5, IFI44L, S100A9,
HAT1, MMP10, CDCA4, RGCC, IFIT1, RTN2, IFIT3, GSTO1, GZMB, YPEL5, COX7B, RIT1, CCL19, SRC, COL4A6, EDNRA, SPON2, TCTA, TSPAN13, TNC, CSTA, KRT13, CXCL14, PKIA, RDX,
DKK1, IFI35, GPX2, CD96, IDH2, CD3D, DDX60, CANT1, IFI16, VPS28, DCAF10, AREG, CXCL13, TRIM14, LAMP3, LPXN, PLAT, CSRP1, SP100, INHBA, CD2, RGS5, EVI2A, ATP6V1D, IRF9,
NDUFA3, SLIT3, GPNMB, CD74, SDC1, HTRA1, HPGD, IFT25, NEBL, PLN, SP110, CXCL10, RNF187, HERC6, CPA3, CEACAM6, AMIGO2, FEZ1, THY1, SERPINI1, GZMK, ALDH1A3, HNRNPL, FUCA1, MX2,
LAMTOR2, EFR3A, TRIM29, RPA3, JAM3, RIPK4, TAX1BP3, MS4A1, CYP4B1, PTGDS, KRT14, FGFBP1, EIF2S3, SUSD4, CYB5R1, PPP1R3C, MCTS1, SREBF1, DAAM2, METRN, XAF1

Down-regulated or lower (240):
ABCA8 ACLY ACTG2 ADA2 ADAMTS5 ADGRL2 AGAP1 AGR2 AHCYL2 AHI1 AHNAK AKAP12 ALDH2 ANKH AOC1 ARHGAP29 ARHGAP44 ARL14 ARL4A ASRGL1 ATP1A2 BAG3 BASP1 BEX1 BMP2
CA2 CALCA CALML4 CALML5 CANX CAPN2 CARMIL1 CAV1 CAV2 CCDC86 CCN3 CCT5 CD164 CD55 CDH1 CDH17 CEP170B CHL1 CHMP4A CITED2 CLDN10 CLTC CNR1 COBL COL9A3
CPM CSGALNACT1 CXADR CYP26B1 DAPK1 DDX17 DDX21 DIRAS3 DNAJA3 DNMT3B DPP4 DPYSL2 DSG1 DSP DSTN DYNC1H1 EGLN3 EIF1AY ENPP4 EPS8 ETS2 F2RL1 F3 FAM117A FAR2
FCGBP FLG FLNA FMOD FZD5 GAB2 GADD45B GAL GALNT7 GJA1 GLO1 GLRB GLYR1 GNAI1 GOLGA8H GPM6B GREB1 GRIA2 HMOX1 HNRNPA1 HNRNPUL1 HSPA8 HTATIP2 IL1R2 IMPA2
IRS2 ITGA7 ITGAM ITPA KAZN KBTBD11 KCTD14 KCTD9 KDM5D KLF4 KLHDC8A KLK5 LASP1 LGALS3 LGR5 LRIG1 LTA4H LY75 MAMLD1 MAOB MATN2 MPPED2 MRPS2 MS4A6A MSLN
MT1E MT1H MT1M MTMR11 MUC4 NANOG NAP1L2 NAV2 NBEA NECTIN3 NEFH NEFM NEO1 NOP56 NOTCH2NLA NPEPPS NPIPB3 NPTX1 NR3C2 OAZ1 ODC1 OLFM4 OPN3 OXA1L OXTR
P4HB PAEP PAK1 PAPOLA PAXBP1 PBLD PCNA PCSK1 PDK4 PELI2 PER3 PHLPP2 PKP2 PLBD1 PLCB3 PLCB4 PLK2 PNMA2 PNN PPFIA1 PPL PPP2R5E PRUNE2 PTPRN2 PWP1
RAI2 RARRES1 RBP1 RBPMS RCHY1 REG1A RELN RHOB RNF138 RNF167 RNF24 RPS4Y1 S100A10 SAMD4A SCG3 SEMA6A SESN1 SET SHTN1 SI SLC25A13 SLC39A14 SLC3A1 SLC4A4 SLPI
SNAP25 SNRPA SNRPB SNX5 SOD2 SON SPEN SRSF1 SRSF5 STK38 STXBP6 SULT1C2 SYBU TAC1 TAGLN2 TASOR2 TCIM TENM1 TENT5A TFF1 TFRC TMC5 TMEM100 TMEM230 TNFRSF11B
TRIO TRMT5 TSPAN8 TUBB4B TYMS U2AF1 UCHL1 UGP2 USP12 VAPA WFDC2 XYLT1 YWHAQ ZBTB35 ZNF302
